Organism: Homo sapiens
Source: Harmonizome dataset CM4AI KOLF21J CRISPRi Gene Perturbation Atlas
Set type: gene perturbation
Association: gene-gene perturbation associations by differential expression of gene A following perturbation of gene B
Measurement: gene expression by RNA-seq

Increased expression (277):
ARHGDIB, FOXR1, KCNJ4, PDE7B, MBD3L3, HSD3B7, XCL2, FNDC7, MUSK, NAGS, GPR20, ALPK2, OTUD6A, GJB5, CCL5, DUSP10, HLX, CD5, INHBB, LURAP1L, FGF20, FAM167A, PROKR1, ZNF492, TOR4A,
ADCK5, MILR1, UPB1, FAM221B, UBE2U, SFTPD, PODN, DHRS9, NOXRED1, RASGRF1, CHTF8, FXYD2, EYA4, RDH16, MNX1, DCST2, LOXL4, LPO, CYSRT1, BTBD16, SULT1A2, KHDC3L, NPIPA8, MISP, CRYGN,
ATOH1, CORO6, CPLX4, TMC3, HMX1, LDHC, ITIH6, NMUR2, IL33, USH1G, SPMAP2L, MGAT4D, RHCG, DUSP8, FIMP1, FMO1, PLCZ1, ANO3, PAPOLB, ENKUR, RASD1, TSPAN8, SPATC1, TRPC7, ST6GALNAC1,
SLC7A13, EPCIP, LOC122526780, LOC124902436, H4C15, H4C12, CCNP, TAFA3, PLAAT2, VEGFD, SMIM38, GRAMD2A, GOLGA6L7, REP15, HSH2D, MLANA, NR1I3, C3orf80, CLIP4, MAG, CRLF2, TRIM60, LTBP2, TFPI, TMEM276-ZFTRAF1,
KLHL31, ACOT1, TMEM229A, CXCL14, KCNAB3, NHLRC4, SYT15, FAM107A, PCDHGC3, TAS1R1, MPPED1, SBSN, S100G, CCR3, SLC12A3, C1QL2, MC1R, SH3TC2, LIPJ, GPRC5A, INCA1, MORN5, ITGB7, RAD21L1, LCNL1,
PIH1D2, FGR, SPEF1, LRRC15, KLK6, TCEA3, SYPL2, CLIC2, NR5A1, GAL3ST2, GFI1B, ALPK1, VWF, KCNK3, PLSCR2, PDCD1LG2, NIM1K, ANKRD63, PF4, VWA3B, CLEC4D, MUC15, KCTD21, FIBIN, COX7B2,
PCDHGA7, NUPR1, WNT7A, CDH12, C11orf16, ADAM8, ANKRD20A1, DGCR6, PCDH12, PCDH19, TIGD3, KLF1, TEKT2, SEC14L3, WFDC1, P2RY13, ENDOU, ARR3, CFB, COL5A3, CHAD, CCNI2, GOLGA8H, PHOX2A, GLT6D1,
GJC2, POTEI, MAPK8IP2, THEM6, TAS2R46, TAS2R42, MSANTD1, UFSP1, ZPLD1, TGM7, CYP3A43, MMP19, ART4, TTC22, SLC7A4, LAMB4, OR4D1, CSPG4, DCAF12L2, EFCAB12, CDH22, CD28, SLC38A8, PLA2G4E, FOSB,
SLFN12L, AGR2, NMBR, VAX2, TINF2, LCMT2, BTRC, TMEM200B, SLC24A2, WDR93, NMB, ZNF420, CDC14A, ZNF784, PPIA, SHISA4, FOSL1, AGBL2, ITLN2, AQP3, ODAD4, DSC3, LRRC57, SEPTIN7, VPS8,
LRP1B, IRS2, PCDHB13, GABRA2, KLRG2, RHPN1, SFMBT2, UBE3B, RORA, RNASE1, PRB2, NAT14, PMPCB, PANX2, CPT1A, SARS1, MTFR1, COPE, PFKFB2, INVS, ZNF428, ENDOV, UBE2Q2, BCAS2, WDR47,
MAP4, ESRRG, ALDH1L2, CES2, MYL9, SLC2A10, NBAS, FYCO1, ZBTB26, RASGRP2, NTAN1, LMTK2, STC2, MICALL1, LCK, DPM1, BCL2, LPAR4, WRAP73, WNT9A, SACK1D, H3C2, NRXN2, LAMTOR4, KCTD15,
SLITRK4, MYCBP2

Decreased expression (141):
SAXO6, CACNG4, SPDYE1, CAV2, ANKRD18A, PLA2G7, PLXND1, AADACL3, ADAMTSL2, PTGER3, DEPTOR, CATSPERQ, NCCRP1, RNF39, CFAP53, OR52A1, DEF6, IFI27, DISP2, SFN, SYNPO2L, SOX10, HES3, FYB2, H4C6,
PIERCE2, CRACDL, LOC122539214, SCN4B, ATP2B2, DEPDC7, MEX3B, HLA-DRA, DSCAML1, WDR31, PCDHA9, SOX8, RXFP1, SLC24A4, PTCH2, ADAP2, CTF1, SPATA16, SP140L, GPHA2, TTC29, TMEM132D, CD52, TMEM61, OSCAR,
C2CD4D, CUEDC1, TACR1, IRF6, MATN2, DMWD, UGT3A2, SERAC1, CNTNAP1, RASSF5, CILP2, GTF3C2, ZNF550, SKP1, STPG1, FAM111A, PIAS4, KIRREL3, EGR1, GOLGA6L9, DOK4, IDE, MRPS34, DUSP1, ALAD,
HYKK, GABRE, OTOG, DACH1, TCIRG1, DCAF10, TNFRSF8, KIFC1, CLVS1, H3C6, IL15, ANKRD44, CALCRL, CAMK2D, MRPL34, SUPT6H, PRKCSH, TCEAL2, MIEF2, PIK3R5, SPMIP4, PLA2G4A, EMILIN2, ZNF614, ZNHIT2,
MAP3K3, ZNF749, CLTC, ICAM3, USP54, ANLN, TMEM59L, DYNC1LI2, GIT1, IFT54, SKIC2, FTSJ3, GLYATL2, PLSCR4, PEX39, MCM3AP, COX10, GABBR1, PPP4R3B, HSPA4, XPNPEP1, DDX49, NOTCH3, CACNA1C, CENPW,
PDGFC, CCDC138, CARS2, SNAP29, TENT4B, ZYG11B, SLIT2, ZNF101, TMT1A, DYNC1H1, DIAPH1, PARD6B, TMEM87B, GARIN5A, PEX5, OTULIN

Gene list: RARS1
arginyl-tRNA synthetase 1 (NCBI Entrez Gene Database, 5917)
